Organism: Homo sapiens
Source: Harmonizome dataset CMAP Signatures of Differentially Expressed Genes for Small Molecules
Set type: small molecule perturbation
Association: gene-small molecule associations by differential expression of gene following small molecule perturbation
Measurement: gene expression by microarray

Increased expression (100):
- ACADS (acyl-CoA dehydrogenase short chain)
- ADH7 (alcohol dehydrogenase 7 (class IV), mu or sigma polypeptide)
- AKAP13 (A-kinase anchoring protein 13)
- ALDOB (aldolase, fructose-bisphosphate B)
- ARC (activity regulated cytoskeleton associated protein)
- ATPAF2 (ATP synthase mitochondrial F1 complex assembly factor 2)
- CAMK4 (calcium/calmodulin dependent protein kinase IV)
- CASP10 (caspase 10)
- CDC42BPA (CDC42 binding protein kinase alpha)
- CFAP410 (cilia and flagella associated protein 410)
- CHST3 (carbohydrate sulfotransferase 3)
- CLCN6 (Cl-/H+ antiporter 6)
- CNMD (chondromodulin)
- COX6A2 (cytochrome c oxidase subunit 6A2)
- CSNK1G1 (casein kinase 1 gamma 1)
- CSRP3 (cysteine and glycine rich protein 3)
- CYLD (CYLD lysine 63 deubiquitinase)
- DCAF1 (DDB1 and CUL4 associated factor 1)
- DENND5B (DENN domain containing 5B)
- EGR3 (early growth response 3)
- ELAVL2 (ELAV like RNA binding protein 2)
- ERG (ETS transcription factor ERG)
- ETAA1 (ETAA1 activator of ATR kinase)
- EXTL3 (exostosin like glycosyltransferase 3)
- FAM30A (family with sequence similarity 30 member A)
- FANCA (FA complementation group A)
- FBXW10B (F-box and WD repeat domain containing 10B)
- FGA (fibrinogen alpha chain)
- FOXN3 (forkhead box N3)
- GCKR (glucokinase regulator)
- GLRA1 (glycine receptor alpha 1)
- GPM6A (glycoprotein M6A)
- GPSM3 (G protein signaling modulator 3)
- GSTT4 (glutathione S-transferase theta 4)
- HAMP (hepcidin antimicrobial peptide)
- HOXA10 (homeobox A10)
- HOXA9 (homeobox A9)
- HR (HR lysine demethylase and nuclear receptor corepressor)
- INSIG1 (insulin induced gene 1)
- KAT6A (lysine acetyltransferase 6A)
- KCNB1 (potassium voltage-gated channel subfamily B member 1)
- KLRG1 (killer cell lectin like receptor G1)
- KRT17 (keratin 17)
- KRT83 (keratin 83)
- LRP2 (LDL receptor related protein 2)
- LTBP4 (latent transforming growth factor beta binding protein 4)
- MAPK10 (mitogen-activated protein kinase 10)
- MAPK8IP2 (mitogen-activated protein kinase 8 interacting protein 2)
- MED18 (mediator complex subunit 18)
- MOBP (myelin associated oligodendrocyte basic protein)
- MRPS12 (mitochondrial ribosomal protein S12)
- MZF1 (myeloid zinc finger 1)
- N4BP3 (NEDD4 binding protein 3)
- NAB1 (NGFI-A binding protein 1)
- NCAPH2 (non-SMC condensin II complex subunit H2)
- NEURL1 (neuralized E3 ubiquitin protein ligase 1)
- NFKB2 (nuclear factor kappa B subunit 2)
- NOS1AP (nitric oxide synthase 1 adaptor protein)
- NOX1 (NADPH oxidase 1)
- NR3C1 (nuclear receptor subfamily 3 group C member 1)
- NSD3 (nuclear receptor binding SET domain protein 3)
- OVGP1 (oviductal glycoprotein 1)
- PGR (progesterone receptor)
- PHF8 (PHD finger protein 8)
- PLCH1 (phospholipase C eta 1)
- PLIN2 (perilipin 2)
- POU4F1 (POU class 4 homeobox 1)
- PPARD (peroxisome proliferator activated receptor delta)
- PTGER3 (prostaglandin E receptor 3)
- PTGES (prostaglandin E synthase)
- PTHLH (parathyroid hormone like hormone)
- PTK2B (protein tyrosine kinase 2 beta)
- RAB11B (RAB11B, member RAS oncogene family)
- RBP4 (retinol binding protein 4)
- RELB (RELB proto-oncogene, NF-kB subunit)
- RHBG (Rh family B glycoprotein)
- RHO (rhodopsin)
- RNF125 (ring finger protein 125)
- RORC (RAR related orphan receptor C)
- RPS3A (ribosomal protein S3A)
- SLC24A3 (solute carrier family 24 member 3)
- SLC6A8 (solute carrier family 6 member 8)
- SPRR3 (small proline rich protein 3)
- SPTLC2 (serine palmitoyltransferase long chain base subunit 2)
- SRPK2 (SRSF protein kinase 2)
- STEAP4 (STEAP4 metalloreductase)
- STXBP5L (syntaxin binding protein 5L)
- SVEP1 (sushi, von Willebrand factor type A, EGF and pentraxin domain containing 1)
- SYT5 (synaptotagmin 5)
- TAGLN3 (transgelin 3)
- TAOK1 (TAO kinase 1)
- TBKBP1 (TBK1 binding protein 1)
- TBX10 (T-box transcription factor 10)
- TRIM29 (tripartite motif containing 29)
- TRIO (trio Rho guanine nucleotide exchange factor)
- TUBA3C (tubulin alpha 3c)
- UNC119 (unc-119 lipid binding chaperone)
- XDH (xanthine dehydrogenase)
- ZEB1 (zinc finger E-box binding homeobox 1)
- ZMIZ2 (zinc finger MIZ-type containing 2)

Decreased expression (100):
EFNA1, MTCP1, PLEKHB1, GTF2I, TRAPPC14, RIN2, SLC9A8, WDR91, CDK3, NEK11, INPP5J, CYP1A1, RFTN1, B3GNT4, IL12RB1, ZNF580, ZNF552, H4C4, LTC4S, PODXL2, CACNA2D2, TCTN2, H2AC16, CA5BP1, FPGS,
B4GALNT1, ZW10, RWDD3, PHEX, PKN1, DVL1, SLC26A2, H2AC18, MAST3, AAAS, EGFL7, FOXN2, NRTN, CORO2A, ZNF747, ADCY7, SETD1B, PC, BRINP3, SLC25A23, ZNF350, TNFRSF11A, FLT4, P2RY6, KCNMB3,
POMT2, CPSF4, USP27X, ZNF324, STRA6, GSTT1, EPHA2, CHRM3, DHX35, KIAA0513, RPS14P3, KCNK5, NCAM2, MMP15, SP1, MAP1S, NDE1, NUDT18, DBR1, MAP3K2, NOCT, UBE2L6, EXOC3, TRIP10, OR2F1,
XK, ARL4C, HNRNPA3P1, STARD3, OARD1, LYPD3, CBX8, LAMB1, PARPBP, RHOC, RNF43, DENND1B, RPL23AP32, CSTA, OLFML2A, SECTM1, LY6D, CFD, GRAMD4, EPPK1, NFKBIL1, KLF7, JHY, ZNF532, CALML5

Gene set: epiandrosterone-3306
